Organism: Homo sapiens
Source: Harmonizome dataset CM4AI KOLF21J CRISPRi Gene Perturbation Atlas
Set type: gene perturbation
Association: gene-gene perturbation associations by differential expression of gene A following perturbation of gene B
Measurement: gene expression by RNA-seq

Increased expression (272):
PIWIL4, UTS2R, POPDC2, PCDHA13, SLC44A4, ZNF343, ZBTB47, HCST, USP50, VNN2, PTGER3, UPP2, PRSS51, FBLN7, LEF1, HID1, ZNF233, GDA, C4orf51, NRSN1, ARHGAP20, IKZF3, ZBTB7C, SMKR1, SPMIP3,
RAB40B, SAXO5, IFIH1, CCNI2, BTK, PI15, RAI2, MTTP, NXPH4, SPAM1, FOXA2, SLC35G5, HGD, TLR3, CD160, SIRPB1, MUC6, VSTM2L, FOXR1, MGAM2, NFAM1, MID2, SLC37A2, ATOH1, MYO16,
LY6K, ETV7, CHRNB2, CA7, CHRNB3, ITIH6, NMUR2, FAM216B, PTK6, LBX2, LYNX1, TNFAIP3, HPGD, TDRD9, OXCT2, CHL1, GNRHR, NCCRP1, CRYGC, CRYGB, TDO2, SPMIP1, MYOCOS, ELAPOR1, ROPN1L,
ST6GALNAC1, FKBP6, ADGRG7, HEY1, DNAAF1, TMPRSS7, GCSAM, MAGIX, BCO2, DEPP1, LORICRIN, CSP2, MDFIC2, IQCN, MUCL3, CPHXL, UBE2L5, GSTT4, CATSPERZ, ATP5MGL, CFAP141, WDR97, RTL9, FAM228A, OR7D2,
ARL5C, PTPRC, KLHL33, OR2A1, ZNF177, HHEX, SLC22A10, RNF227, P2RY6, TSSK6, LAPTM5, SLC5A8, VIT, TNFRSF18, SYT15, FAM107A, HNF1B, SOAT2, PLEK2, VCX3B, RGS22, KLRF1, SLC45A2, HCN2, OR2AT4,
IDH3A, AKR7L, STMND1, ZNF541, SV2B, ADGRA1, MAMDC4, S100A14, AQP4, WFDC9, HKDC1, ARG1, SH2D4B, CPA2, LCT, NLRC5, EDN1, ALOX5AP, SHOX, ZMYND12, PLA2G4E, P2RX7, MRPL40, NPPA, FNDC8,
KRTAP5-11, GAGE10, OR56A3, CLEC4D, ALDH3B1, DRD4, CSF1R, RIBC1, NXF2B, EFCAB12, ADAP1, CITED1, MEIS1, ADAM18, PLA2G5, RAB3GAP2, CCDC175, SDS, B4GALNT1, LRRC3, PCDHGA3, RASGRP3, OR52K1, MUC16, ZCCHC12,
P2RX6, SIAH3, EPGN, SVOP, TBX1, SMIM17, SEZ6L, KLF9, MAGEC3, NLRP7, ARGFX, DNAH8, ASAH2, CECR2, DNAH1, LY6G5C, TMEM215, FCAR, HTR4, PADI3, ADRA1A, TEX38, ITPKA, PSTPIP1, MT1HL1,
OR6J1, SP100, ADGRF5, PCDHGA11, PRSS21, CYSRT1, RASGRF1, RHOJ, ALDH1A1, SLC30A10, VTCN1, AMIGO3, ZC2HC1B, GPD1, TNIP1, SDHAF4, PF4, CCDC63, NAALADL1, GPR18, XPR1, DUSP4, MFAP3, CDC5L, CYP4Z1,
VPS33B, STRADA, BBS9, WDR36, CDCP1, MTHFS, ACP4, TACR3, GNA12, HNRNPU, ANAPC1, OTUD3, TENM1, SORCS1, RNF115, TTC39B, JAM3, PPARD, MMD, PDIK1L, MISO1, CHSY3, CDKAL1, KATNIP, ADRA2C,
TMC1, NAPG, GSTO2, TAF1, EPC2, SH3BP5L, ZCCHC24, KAT2B, DUSP12, ZNF660-ZNF197, RAP1GDS1, KIF2A, FNIP1, SNAPC3, TRAF5, GNGT1, STK4, UNC5B, SLC19A1, PRKD2, ERLIN2, WNT5B

Decreased expression (123):
- HSPA4L (heat shock protein family A (Hsp70) member 4 like)
- TRMT10A (tRNA methyltransferase 10A)
- TINAGL1 (tubulointerstitial nephritis antigen like 1)
- NRP1 (neuropilin 1)
- HSD17B3 (hydroxysteroid 17-beta dehydrogenase 3)
- C4orf33 (chromosome 4 open reading frame 33)
- VAMP5 (vesicle associated membrane protein 5)
- MMRN2 (multimerin 2)
- PCDHB3 (protocadherin beta 3)
- VSTM2B (V-set and transmembrane domain containing 2B)
- CORT (cortistatin)
- JPH2 (junctophilin 2)
- PAQR7 (progestin and adipoQ receptor family member 7)
- PLEKHG4 (pleckstrin homology and RhoGEF domain containing G4)
- IMPDH1 (inosine monophosphate dehydrogenase 1)
- ZNF517 (zinc finger protein 517)
- GABRD (gamma-aminobutyric acid type A receptor subunit delta)
- IGFL4 (IGF like family member 4)
- CASP7 (caspase 7)
- TRPM8 (transient receptor potential cation channel subfamily M member 8)
- ITPRIPL2 (ITPRIP like 2)
- CHP2 (calcineurin like EF-hand protein 2)
- FRMPD2 (FERM and PDZ domain containing 2)
- SAP25 (Sin3A associated protein 25)
- OTOGL (otogelin like)
- CD37 (CD37 molecule)
- LGALSL (galectin like)
- CD8B (CD8 subunit beta)
- GABRA2 (gamma-aminobutyric acid type A receptor subunit alpha2)
- TMEM102 (transmembrane protein 102)
- GALK1 (galactokinase 1)
- PYCR3 (pyrroline-5-carboxylate reductase 3)
- CYRIB (CYFIP related Rac1 interactor B)
- GLDN (gliomedin)
- CRYZL2P-SEC16B (CRYZL2P-SEC16B readthrough)
- CD164L2 (CD164 molecule like 2)
- C19orf38 (chromosome 19 open reading frame 38)
- GBX1 (gastrulation brain homeobox 1)
- LOC124902436 (talanin)
- IRF2-DT (IRF2 divergent transcript)
- NICN1 (nicolin 1, tubulin polyglutamylase complex subunit)
- LASP1NB (LASP1 neighbor)
- CCDC180 (coiled-coil domain containing 180)
- MCOLN3 (mucolipin TRP cation channel 3)
- TEF (TEF transcription factor, PAR bZIP family member)
- CUBN (cubilin)
- ZBTB12 (zinc finger and BTB domain containing 12)
- FAM43A (family with sequence similarity 43 member A)
- PTCH2 (patched 2)
- ATP12A (ATPase H+/K+ transporting non-gastric alpha2 subunit)
- C11orf16 (chromosome 11 open reading frame 16)
- ZNF221 (zinc finger protein 221)
- SLC3A1 (solute carrier family 3 member 1)
- RGL4 (ral guanine nucleotide dissociation stimulator like 4)
- ZNF799 (zinc finger protein 799)
- SKI (SKI proto-oncogene)
- ZNF425 (zinc finger protein 425)
- POT1 (protection of telomeres 1)
- RAD18 (RAD18 E3 ubiquitin protein ligase)
- ARHGEF19 (Rho guanine nucleotide exchange factor 19)
- SLC26A6 (solute carrier family 26 member 6)
- ZCWPW1 (zinc finger CW-type and PWWP domain containing 1)
- PLPPR4 (phospholipid phosphatase related 4)
- ZNF597 (zinc finger protein 597)
- TNXB (tenascin XB)
- SRPRB (SRP receptor subunit beta)
- MLLT11 (MLLT11 transcription factor 7 cofactor)
- FAM76B (family with sequence similarity 76 member B)
- EIF4G2 (eukaryotic translation initiation factor 4 gamma 2)
- MYO3B (myosin IIIB)
- MMP14 (matrix metallopeptidase 14)
- PHF5A (PHD finger protein 5A)
- ARMCX4 (armadillo repeat containing X-linked 4)
- NIP7 (nucleolar pre-rRNA processing protein NIP7)
- CWC15 (CWC15 spliceosome associated protein)
- RNF149 (ring finger protein 149)
- NDUFAF1 (NADH:ubiquinone oxidoreductase complex assembly factor 1)
- PHB1 (prohibitin 1)
- POLDIP3 (DNA polymerase delta interacting protein 3)
- ELMOD2 (ELMO domain containing 2)
- GDI2 (GDP dissociation inhibitor 2)
- CHST7 (carbohydrate sulfotransferase 7)
- HSPA5 (heat shock protein family A (Hsp70) member 5)
- CALR (calreticulin)
- LRRC75B (leucine rich repeat containing 75B)
- CHD3 (chromodomain helicase DNA binding protein 3)
- ZNF77 (zinc finger protein 77)
- MTRFR (mitochondrial translation release factor in rescue)
- ZNF345 (zinc finger protein 345)
- HJURP (Holliday junction recognition protein)
- TMEM205 (transmembrane protein 205)
- ZNF470 (zinc finger protein 470)
- SNED1 (sushi, nidogen and EGF like domains 1)
- CUL7 (cullin 7)
- MRM1 (mitochondrial rRNA methyltransferase 1)
- UBTD2 (ubiquitin domain containing 2)
- RFX2 (regulatory factor X2)
- ITCH (itchy E3 ubiquitin protein ligase)
- TRIR (telomerase RNA component interacting RNase)
- STS (steroid sulfatase)
- SFR1 (SWI5 dependent homologous recombination repair protein 1)
- MYO5A (myosin VA)
- TESK1 (testis associated actin remodelling kinase 1)
- TAC1 (tachykinin precursor 1)
- TCFL5 (transcription factor like 5)
- MARCHF1 (membrane associated ring-CH-type finger 1)
- ABHD14B (abhydrolase domain containing 14B)
- RCE1 (Ras converting CAAX endopeptidase 1)
- SFXN2 (sideroflexin 2)
- SERPINB1 (serpin family B member 1)
- DCP1A (decapping mRNA 1A)
- ZNF106 (zinc finger protein 106)
- PARG (poly(ADP-ribose) glycohydrolase)
- SH3GL1 (SH3 domain containing GRB2 like 1, endophilin A2)
- TMEM35B (transmembrane protein 35B)
- NPW (neuropeptide W)
- MYBL2 (MYB proto-oncogene like 2)
- TRANK1 (tetratricopeptide repeat and ankyrin repeat containing 1)
- BAIAP2L1 (BAR/IMD domain containing adaptor protein 2 like 1)
- MEGF10-DT (MEGF10 divergent transcript)
- C1GALT1 (core 1 synthase, glycoprotein-N-acetylgalactosamine 3-beta-galactosyltransferase 1)
- HDGFL2 (HDGF like 2)
- LAMTOR5 (late endosomal/lysosomal adaptor, MAPK and MTOR activator 5)

Gene set: KDM4D
lysine (K)-specific demethylase 4D.  (NCBI Entrez Gene Database, 55693)
